Mitochondrion-specific Gene Module M5 From Human Brain PMID20616000
Mus musculus, Enrichr library HDSigDB Mouse 2021

Study: PMID:20616000
Set type: gene signatures collected for Huntington's disease research
Resource: https://www.hdinhd.org/

Genes (214):
Actr1a, Cct7, Actl6b, Sptbn2, Nqo2, Iqsec1, Atp1a3, Imp4, Fxyd6, Ndufv1, Dmtn, Cabp1, Snx17, Mrps7, Faim2, Large1, Acot8, Abhd14a, Tuba1c, Anxa6, Atp6v0d1, Kif21b, Babam1, P4htm, Pnma3,
Entpd6, Pitpna, Madd, Camk2b, Ppp2r1a, Atp6v0e2, Tollip, Pld3, Tuba1a, Nsmf, Pkm, Mcoln1, Spock2, Grin1, Mcat, Capns1, Dlg3, Sult4a1, Tuba1b, Clip3, Ap2s1, Ncdn, Nme1, Jpt1, Rundc3a,
Ogdh, Dda1, Dgkz, Dctn2, Cdc37, Klhdc3, Hmox2, Ly6e, Cadm3, Fibp, Nedd8, Slc8a2, Doc2a, Atp6v0c, Snu13, Atp6v0b, Praf2, Mrpl4, Myg1, Eno2, Tcea2, Atp13a2, Ap2m1, Ap2a2, Ogdhl,
Kcnab2, Uchl1, Bsn, Pcsk1n, Gabbr1, Slc25a22, Stmn3, Deaf1, Mlf2, Polr2e, Map1a, Lrrc20, Calm3, Atp6v1f, Rnf41, Tubb2b, Dctn3, Atp6v1e1, Slc22a17, Psmd3, Sncb, Pi4ka, Rtn3, Cltb, Smarcd3,
Arhgdig, Ap3b2, Ube2m, Cacng3, B3gnt2, Blcap, Adam11, Ppp1ca, Clstn1, Mast1, Fhod3, Me3, Cdk5, Epb41l1, Brsk2, Sh3bgrl3, Adgrb2, Sez6l2, Rnf187, Ldoc1, Tagln3, Cntnap1, Calm2, Tuba4a, Chd3,
Syp, Prkar1b, Maged1, Eif3k, Apeh, Ap3m2, Ahcy, Scn2b, Dhrs11, Ndrg4, Nrsn2, Idh3b, Uqcrc1, Stx1a, Actr1b, Arf5, Caly, Rusf1, Btbd2, Eif6, Nit2, Arf3, Idh3g, Spag7, Acot7,
Psmb6, Eef1a2, Slc25a11, Aldoa, Sncg, Map2k4, Cdkn2d, Mpv17, Pfkp, Tubg2, Dnm1, Otub1, Ache, Uba1, Phyhip, Lsm4, Usp11, Get3, Ptges2, Slc4a3, Cyfip2, Gng3, Scamp5, Spint2, Mapre3,
Cops7a, Klc1, Prkcz, Atp6v0a1, Camk1, Tubb4b, Prdx2, Syn1, Pnkp, Crmp1, Dctn1, Rtl8a, Bmerb1, Psmb5, Thy1, Psmb3, Gapdhrt2, Wdr7, Eri3, Cdk16, Ckb, Napa, Ptprn, Tmem59l, Pin1rt1,
Fam32a, Atp6ap1, Psmd8, Tubb2a, Snrnp25, Ddx41, Tpi1, Kcnq2, Jph3, Syt5, Mtch1, Uros, Sae1, Aco2
